Organism: Homo sapiens
Source: Harmonizome dataset LINCS L1000 CMAP Chemical Perturbation Consensus Signatures
Set type: small molecule perturbation
Association: gene-small molecule associations by differential expression of gene following small molecule perturbation
Measurement: gene expression by L1000 assay

Increased expression (233):
ASCC3, BCAT2, BRDT, ADGRE3, IL15, HOXC13, NECTIN3, PRMT2IP, DPP4, USP32, TRAPPC8, FBXO24, CNPY3, LILRA1, PLXNC1, PRM1, SLAMF7, ENTREP2, DDX4, INSL3, ATG3, HCN2, APOBEC3A, TSBP1, SKIC3,
SLC12A6, ODF1, PTPRG, PTGER2, TCP11, SLITRK5, EXOSC1, RSF1, MEST, CXCR2, CCR3, KCNMB2, SRY, PSORS1C1, VGLL3, EDIL3, CLDN16, GCDH, CLPB, FRS3, FCGR3B, POMGNT1, IRF1, REXO5, APOA1,
ARHGAP28, SOCS7, MKKS, CX3CR1, CHAC1, ACP3, PDHA2, AFP, IZUMO4, PCYOX1L, CAVIN3, RTN2, FAM30A, TCP11L1, CDC14A, L1TD1, CATSPERZ, BST2, LRRC8D, UBQLN3, LIN28A, N4BP1, INTS7, TRPM1, CCNA1,
SOX15, MROH7, AFDN-DT, ZDHHC8BP, TNP1, CD300A, FHOD3, KLK3, IFITM2, IL37, MCF2, HTR1F, KCNK15, CDC42EP3, PPP2R2B, KCNH6, PDGFA, FNDC11, UPK3B, MEA1, TESPA1, CREB3L1, ACRV1, KLK2, NACA2,
CRISP2, NEFH, CDC42EP4, PGK2, CDKN2A, PRDM5, SGCG, RSPH6A, THSD4, DPEP3, LGALS3BP, NABP1, DMAC2, CYLC2, ALDH3A2, SLC18A1, ZNF544, LILRA3, FUT1, EBI3, USP32P2, BABAM2, LDHAL6B, ECSIT, PNOC,
TECPR2, MYO3A, ZNF79, TOP3A, CCL27, AGL, JUNB, GLT8D1, STRN4, AMIGO2, NMNAT2, RABAC1, ZFR2, DUSP7, KHDRBS2, ADAM3A, PPCDC, VWA1, DPYD, NPR1, RDH11, STK10, KCNB2, TLR7, ZBTB32,
SMAD6, HMGCL, ZNF613, ITPR2, SESN1, TNFAIP2, CCN5, ZNF350, CD7, CSNK1G1, SH3BP4, TMEM184C, PI3, CHST15, GPR176, PLAAT3, FMNL1, PLPPR4, RUNX1T1, MARCKS, STS, RAD17, BPY2, SARS1, NACA4P,
ACTL7B, CARD10, TCHH, NECTIN1, SPG11, VPS52, PKN1, DDX11, BICRAL, ARHGAP26, GATA6, FNDC8, TXNDC15, PRKCA, CRISPLD2, GABRA3, FLT3LG, DEFB4A, PHF20, NKX6-1, FUT8, CHGA, GGPS1, ERAP1, UTF1,
CALB1, NSD1, KPTN, COLQ, FOLR1, IGF2BP1, NR1H2, FGF8, WIZ, GID4, PRM2, CACNA2D3, OPA3, SAMHD1, IL4, DDRGK1, RPS6KC1, FCN1, SST, PLEKHO1, SMR3A, NMRK2, CAMKK2, ADAR, PSG3,
MISP, ADRB2, ASPHD1, ACSBG2, ST7L, PRKCI, CSDC2, CHRM3

Decreased expression (185):
CA8 GGA2 GALNT12 RETREG1 SPP1 PSD3 MSRA FOLR2 FGF9 PHYH RPIA ELANE MSX1 TCN2 DCP1A AQP1 ZNF75D RNASE1 GJA4 RHPN1-AS1 CD209 NPL NRN1 OSBPL1A TRMT2B
APOE F13A1 MS4A3 ERCC3 CRYL1 GTF3C3 MS4A4A SLA SLC26A10P AMFR TGFA FCGRT ADAT1 DAB2 EPCAM EDN3 KDM7A FPR3 CALU CCNJ MIS18A ZNF280A CD9 VSIG4 IPO13
PAXBP1 ADGRA3 IFT52 SLC22A5 ACSM5 UAP1 MAPK10 CIB1 CACNA1H RAMP3 ITPR1 SLC2A11 CD163 CLN8 CD83 TERF2 MAPRE2 HLA-DMB PLP2 MREG PDCD6 SNORA21 TXNRD3 SHTN1 DEF8
MYLIP SEPTIN4 ZNF195 RETN RAMP1 POLR1F TMEM243 EZH2 SLC35A1 IQCK BCO1 SMO BMX ITM2C MLXIP NMB CLIC2 TPD52 GORASP2 HAT1 AHSA1 DNM3 HRK S100B HHEX
GMCL1 STK32B ZNF107 SLC27A2 LAIR1 MAGOH FRYL E2F6 LGMN DHX35 CDK20 COL9A3 ACO1 ECHDC3 UFD1 SLC17A5 PLEKHA1 FGF1 ADRM1 MPC2 GPR162 ANKRD49 POLR2C LTF CHCHD2
ZC4H2 GPHN MAOA GPNMB A2M EIPR1 SLC25A40 PSMD14 MGP GLUL CAMP CBLN1 DEFA4 DCSTAMP DGKG LZTFL1 PSMB3 PDE3B STK39 KLHL27 PIK3IP1 GLCE EBLN2 BEX1 ADGRL3
SPRING1 C1QB PRAME CXCR3 STK26 ADORA3 GRIA2 PYHIN1 PRR13 PLEKHB1 CHMP2B ATP6V1H SGK2 TFCP2L1 PRDM13 CFAP20 ETV1 SPARCL1 USP47 NEIL1 PSMA7 ZNF12 FAT1 CACYBP NDUFB2
DPP6 PLTP VPREB3 MERTK ROCK2 OR5I1 GAL GAGE1 RAB40B HGSNAT

Set: BRD-K46124507
